Silenced gene: TACC1
Species: Homo sapiens
Database: CM4AI KOLF21J CRISPRi Gene Perturbation Atlas, Harmonizome

Up-regulated genes (232):
NR1I3 APOC2 ARHGAP40 PRDM12 VEGFD XAF1 TAS2R10 TBX21 ITGBL1 DNAJC1 SIGLEC15 GIPC3 IGFN1 NUTM2D KLK6 KLRK1 TRPM2 GPX5 CCNO KLK5 DUSP26 PFN4 LYZL1 H2BC1 AGO2
GPBAR1 SMLR1 TMPRSS12 GATA1 ADAM28 SULT1A2 PCDHGC5 SMIM45 OXT STMN4 HGD PLTP GPR61 IL22RA2 MUC20 ZFP92 PRR35 SERPINA3 TXNDC2 KICS2 GRAP2 HTR2A BMP3 PLSCR1 SLC7A13
NUGGC TM4SF19 TAS2R50 DDX43 AARD CHCT1 CSNK2A2IP TEX54 FBXO42 WDHD1 HS6ST3 ATG5 SPATA4 TAL2 MS4A6E C6orf58 GOLGA6B OR3A1 PCDHGA7 BCHE CBX8 NOL3 DIAPH3 VIT CYLC1
RBP4 DUS1L BBS5 CALCA TRPA1 IL17REL NAGS TCHP MEPE MB TIGIT GBX1 KIF6 ERFL C5orf52 LYPD5 LRRC43 FCER1A LY6H CHRND DMBT1 LONRF2 MZB1 GSC2 SERPINC1
TCF21 TTC36 TRPV6 H4C14 AVPR1B F5 CLEC14A PCDHAC2 ELAPOR1 RFPL1 SLC9C1 CD8B2 LRRC75A C8orf90 KLHL35 PCDHGA9 SELENON CELA1 SEC14L3 TMEM190 SP6 S100A6 SPATA25 NIPA1 MKLN1
DYDC1 OR2A5 DYTN OR2H2 HLA-G OTOG INSYN2B OR2A1 KCNA2 CELF3 PRTN3 SGCA LOXL4 TNFSF13 GOLGA6A UBE2G1 TMIGD1 TMEM204 TMEM176A TPRX1 CDK5R2 OR13A1 LECT2 SPMIP10 MOGAT3
ABCC11 CD19 POPDC2 SLC23A3 ZNF524 ZMYND12 KCNB1 C11orf16 TUBA3D PTPN7 PYCR1 OR6B1 TMPRSS3 IL19 PLCD4 IKBKE ANKS4B KCNH3 CLDN22 SPSB3 CD34 APBB2 ADAM2 THTPA SPMAP2L
CD1C HIC1 PTGS1 RCHY1 ANO2 PIK3R2 ZAR1L TAP1 SLC22A8 PLCZ1 UBR2 GAGE2A FRMPD4 SIX6 PLPP5 ASTL PTCRA CNTN6 PAX3 AVPR1A ANKRD39 C11orf96 ZNF705A OR9A4 SYT8
B9D1 BMX TRIM17 IRX1 ALX3 SST SLC17A3 OR4D9 SYTL4 POLR2J2 ACRBP HAMP RASSF6 NHLRC4 SEPTIN10 SERPINB3 KCNE1 CD48 C1GALT1C1L ZNF407 CKM KLK15 XPNPEP2 BCL2L2 CX3CL1
TFCP2 RS1 ZIM3 DDX54 PTH1R GBP4 IL2RA
